Organism: Homo sapiens
Source: Harmonizome dataset CMAP Signatures of Differentially Expressed Genes for Small Molecules
Set type: small molecule perturbation
Association: gene-small molecule associations by differential expression of gene following small molecule perturbation
Measurement: gene expression by microarray

Increased expression (100):
- ABHD4 (abhydrolase domain containing 4, N-acyl phospholipase B)
- ACSL5 (acyl-CoA synthetase long chain family member 5)
- ADAM17 (ADAM metallopeptidase domain 17)
- ADM (adrenomedullin)
- AKR1C1 (aldo-keto reductase family 1 member C1)
- AKR1C2 (aldo-keto reductase family 1 member C2)
- AKR1C3 (aldo-keto reductase family 1 member C3)
- ALDH6A1 (aldehyde dehydrogenase 6 family member A1)
- ALOX5 (arachidonate 5-lipoxygenase)
- APOBEC3A (apolipoprotein B mRNA editing enzyme catalytic subunit 3A)
- ASIC4 (acid sensing ion channel subunit family member 4)
- ASNS (asparagine synthetase (glutamine-hydrolyzing))
- ATF3 (activating transcription factor 3)
- ATP6AP2 (ATPase H+ transporting accessory protein 2)
- ATXN7L1 (ataxin 7 like 1)
- BIN1 (bridging integrator 1)
- CBR3 (carbonyl reductase 3)
- CFAP70 (cilia and flagella associated protein 70)
- CHAC1 (ChaC glutathione specific gamma-glutamylcyclotransferase 1)
- CLCN4 (Cl-/H+ antiporter 4)
- CLEC4E (C-type lectin domain family 4 member E)
- CPEB1 (cytoplasmic polyadenylation element binding protein 1)
- CSF1R (colony stimulating factor 1 receptor)
- CTSZ (cathepsin Z)
- CYP2C9 (cytochrome P450 family 2 subfamily C member 9)
- CYP2D6 (cytochrome P450 family 2 subfamily D member 6 (gene/pseudogene))
- CYP4F11 (cytochrome P450 family 4 subfamily F member 11)
- DKK3 (dickkopf Wnt signaling pathway inhibitor 3)
- DNAJB4 (DnaJ heat shock protein family (Hsp40) member B4)
- DOK2 (docking protein 2)
- DUSP1 (dual specificity phosphatase 1)
- FAM171A1 (family with sequence similarity 171 member A1)
- FOSL1 (FOS like 1, AP-1 transcription factor subunit)
- GABARAPL1 (GABA type A receptor associated protein like 1)
- GADD45A (growth arrest and DNA damage inducible alpha)
- GCLM (glutamate-cysteine ligase modifier subunit)
- GJA4 (gap junction protein alpha 4)
- GNAS (GNAS complex locus)
- GPLD1 (glycosylphosphatidylinositol specific phospholipase D1)
- GPX2 (glutathione peroxidase 2)
- HCK (HCK proto-oncogene, Src family tyrosine kinase)
- HIPK2 (homeodomain interacting protein kinase 2)
- HMOX1 (heme oxygenase 1)
- HOXA2 (homeobox A2)
- HSPA1A (heat shock protein family A (Hsp70) member 1A)
- HSPA6 (heat shock protein family A (Hsp70) member 6)
- IL6R (interleukin 6 receptor)
- INHBE (inhibin subunit beta E)
- IRF4 (interferon regulatory factor 4)
- KCNH6 (potassium voltage-gated channel subfamily H member 6)
- KIF21B (kinesin family member 21B)
- KRT16 (keratin 16)
- KRT83 (keratin 83)
- LAIR1 (leukocyte associated immunoglobulin like receptor 1)
- LAMB4 (laminin subunit beta 4)
- LINC00472 (long independently transcribed non-coding RNA 472)
- LRP12 (LDL receptor related protein 12)
- MAFF (MAF bZIP transcription factor F)
- MAFG (MAF bZIP transcription factor G)
- MAP1B (microtubule associated protein 1B)
- MEGF6 (multiple EGF like domains 6)
- MEP1B (meprin A subunit beta)
- MOB3B (MOB kinase activator 3B)
- MYL4 (myosin light chain 4)
- NDRG1 (N-myc downstream regulated 1)
- NOVA2 (NOVA alternative splicing regulator 2)
- OMD (osteomodulin)
- OSGIN1 (oxidative stress induced growth inhibitor 1)
- PIK3CD (phosphatidylinositol-4,5-bisphosphate 3-kinase catalytic subunit delta)
- PMAIP1 (phorbol-12-myristate-13-acetate-induced protein 1)
- POPDC3 (popeye domain cAMP effector 3)
- PPFIBP2 (PPFIB scaffold protein 2)
- PPP1R15A (protein phosphatase 1 regulatory subunit 15A)
- PPP2CB (protein phosphatase 2 catalytic subunit beta)
- PPP4R4 (protein phosphatase 4 regulatory subunit 4)
- PTCRA (pre T cell antigen receptor alpha)
- RAI2 (retinoic acid induced 2)
- RASSF2 (Ras association domain family member 2)
- RGCC (regulator of cell cycle)
- RNF24 (ring finger protein 24)
- S100A7 (S100 calcium binding protein A7)
- S100A8 (S100 calcium binding protein A8)
- SCN10A (sodium voltage-gated channel alpha subunit 10)
- SEMA4G (semaphorin 4G)
- SERPINA7 (serpin family A member 7)
- SERPINE1 (serpin family E member 1)
- SEZ6L (seizure related 6 homolog like)
- SH2B3 (SH2B adaptor protein 3)
- SLC7A11 (solute carrier family 7 member 11)
- SLCO1A2 (solute carrier organic anion transporter family member 1A2)
- SQSTM1 (sequestosome 1)
- STYK1 (STY kinase 1)
- TBX3 (T-box transcription factor 3)
- TES (testin LIM domain protein)
- TIMP3 (TIMP metallopeptidase inhibitor 3)
- TNFRSF10C (TNF receptor superfamily member 10c)
- TPMT (thiopurine S-methyltransferase)
- TXNRD1 (thioredoxin reductase 1)
- YY2 (YY2 transcription factor)
- ZNF235 (zinc finger protein 235)

Decreased expression (100):
- ACBD4 (acyl-CoA binding domain containing 4)
- ALDH1A3 (aldehyde dehydrogenase 1 family member A3)
- ANXA2P3 (annexin A2 pseudogene 3)
- ATP13A2 (ATPase cation transporting 13A2)
- B3GNT1
- BAG4 (BAG cochaperone 4)
- BAHCC1 (BAH domain and coiled-coil containing 1)
- C5AR2 (complement C5a receptor 2)
- CAMK2N1 (calcium/calmodulin dependent protein kinase II inhibitor 1)
- CBFA2T3 (CBFA2/RUNX1 partner transcriptional co-repressor 3)
- CBX4 (chromobox 4)
- CBX7 (chromobox 7)
- CCDC68 (coiled-coil domain containing 68)
- CCP110 (centriolar coiled-coil protein 110)
- CDK3 (cyclin dependent kinase 3)
- CINP (cyclin dependent kinase 2 interacting protein)
- CLSPN (claspin)
- CLSTN2 (calsyntenin 2)
- CNGB3 (cyclic nucleotide gated channel subunit beta 3)
- CNP (2',3'-cyclic nucleotide 3' phosphodiesterase)
- CTDSP1 (CTD small phosphatase 1)
- CUZD1 (CUB and zona pellucida like domains 1)
- CYP26A1 (cytochrome P450 family 26 subfamily A member 1)
- DNA2 (DNA replication helicase/nuclease 2)
- ELMO3 (engulfment and cell motility 3)
- ESRP2 (epithelial splicing regulatory protein 2)
- FBXO31 (F-box protein 31)
- FLJ11710
- GATA4 (GATA binding protein 4)
- GFOD1 (Gfo/Idh/MocA-like oxidoreductase domain containing 1)
- GHR (growth hormone receptor)
- GIT1 (GIT ArfGAP 1)
- GJA1 (gap junction protein alpha 1)
- H2BC4 (H2B clustered histone 4)
- HDAC5 (histone deacetylase 5)
- HERC6 (HECT and RLD domain containing E3 ubiquitin protein ligase family member 6)
- HOXC11 (homeobox C11)
- HOXC13 (homeobox C13)
- HTR1E (5-hydroxytryptamine receptor 1E)
- IGFLR1 (IGF like family receptor 1)
- ITPKB (inositol-trisphosphate 3-kinase B)
- KAT2A (lysine acetyltransferase 2A)
- KCNN4 (potassium calcium-activated channel subfamily N member 4)
- KIAA0319L (KIAA0319 like)
- KIF18B (kinesin family member 18B)
- LGR4 (leucine rich repeat containing G protein-coupled receptor 4)
- LINC00115 (long independently transcribed non-coding RNA 115)
- LOC257152
- LRCH1 (leucine rich repeats and calponin homology domain containing 1)
- LY6G5C (lymphocyte antigen 6 family member G5C)
- MAB21L4 (mab-21 like 4)
- MAP3K6 (mitogen-activated protein kinase kinase kinase 6)
- MAP6D1 (MAP6 domain containing 1)
- MPI (mannose phosphate isomerase)
- MUC3A (mucin 3A, cell surface associated)
- NALF2 (NALCN channel auxiliary factor 2)
- NOL12 (nucleolar protein 12)
- NOTCH1 (notch receptor 1)
- NT5DC3 (5'-nucleotidase domain containing 3)
- NT5E (5'-nucleotidase ecto)
- NUP62CL (nucleoporin 62 C-terminal like)
- P2RY2 (purinergic receptor P2Y2)
- P3H4 (prolyl 3-hydroxylase family member 4 (inactive))
- PCSK7 (proprotein convertase subtilisin/kexin type 7)
- PDK1 (pyruvate dehydrogenase kinase 1)
- PFAS (phosphoribosylformylglycinamidine synthase)
- PP14571
- PPM1F (protein phosphatase, Mg2+/Mn2+ dependent 1F)
- PRKCD (protein kinase C delta)
- PRKX (protein kinase cAMP-dependent X-linked catalytic subunit)
- PRPH (peripherin)
- PRR15L (proline rich 15 like)
- QTRT1 (queuine tRNA-ribosyltransferase catalytic subunit 1)
- RAB3A (RAB3A, member RAS oncogene family)
- RANGRF (RAN guanine nucleotide release factor)
- RFTN1 (raftlin, lipid raft linker 1)
- RGS16 (regulator of G protein signaling 16)
- RHBDF1 (rhomboid 5 homolog 1)
- RHPN1-AS1 (RHPN1 antisense RNA 1)
- RRAGB (Ras related GTP binding B)
- SEMA4D (semaphorin 4D)
- SERPINA5 (serpin family A member 5)
- SGCE (sarcoglycan epsilon)
- SGCG (sarcoglycan gamma)
- SLC27A6 (solute carrier family 27 member 6)
- SLC4A2 (solute carrier family 4 member 2)
- SLC6A14 (solute carrier family 6 member 14)
- SREBF1 (sterol regulatory element binding transcription factor 1)
- STARD13 (StAR related lipid transfer domain containing 13)
- TARP (TCR gamma alternate reading frame protein)
- THNSL1 (threonine synthase like 1)
- TMEM39B (transmembrane protein 39B)
- TMEM51 (transmembrane protein 51)
- TPK1 (thiamin pyrophosphokinase 1)
- TRPV1 (transient receptor potential cation channel subfamily V member 1)
- USP5 (ubiquitin specific peptidase 5)
- VEGFC (vascular endothelial growth factor C)
- WDR6 (WD repeat domain 6)
- ZNF219 (zinc finger protein 219)
- ZNF446 (zinc finger protein 446)

Gene list: 15-delta prostaglandin J2-5591
